CPC008 HT29 6H-ncgc00183913-01-10.0
Homo sapiens, Enrichr library LINCS L1000 Chem Pert

Set type: genes differentially expressed after treatment with a drug or compound
Resource: https://clue.io/

Up-regulated or higher (48):
MLLT11, GAPDH, CPNE3, DNAH3, TMCO1, ETS2, DCK, DHRS2, DENR, AKAP10, FAM184A, LAMA3, ATN1, CCDC144A, KIT, HADHB, BAX, AFM, CCL5, CCNA2, CAPZB, DPYD, HESX1, PLS1, EHD1,
KLF3-AS1, ARL4C, KPLCE, GBE1, CACYBP, CRNN, XPNPEP3, STK10, GATA3, MELK, CALM1, SBSPON, PHGDH, HSPH1, AKAP1, ADAMTS2, BLOC1S1, MIF, AOAH, TJP1, C2CD2L, RMC1, CMPK1

Down-regulated or lower (22):
ASAP2 BRAP BRD3OS CEND1 CUL9 GOLT1B HINT1 HSPG2 HUNK HUS1 IFRD1 L1CAM NEU2 OR10J1 OR7C1 PGGT1B PPIE SH3BP5 SLC19A4P TUBB6 WDR7 ZNF10
